Silodosin_LS 180
Homo sapiens, Harmonizome dataset Tahoe Therapeutics Tahoe 100M Perturbation Atlas

Silodosin perturbation in LS 180 cell line (Tahoe Therapeutics)

Set type: drug perturbation
Association: gene-drug perturbation associations by differential expression of gene following drug perturbation
Measurement: gene expression by RNA-seq

Increased expression (100):
- FAM13A (family with sequence similarity 13 member A)
- EREG (epiregulin)
- TNFRSF10B (TNF receptor superfamily member 10b)
- FTH1 (ferritin heavy chain 1)
- CD46 (CD46 molecule)
- MDM2 (MDM2 proto-oncogene)
- RNF145 (ring finger protein 145)
- UBA6 (ubiquitin like modifier activating enzyme 6)
- DHX15 (DEAH-box helicase 15)
- RNF43 (ring finger protein 43)
- TNKS (tankyrase)
- MON2 (MON2 regulator of endosome-to-Golgi trafficking)
- COPA (coat protein complex I subunit alpha)
- SLC35A3 (solute carrier family 35 member A3)
- ESRP1 (epithelial splicing regulatory protein 1)
- PCCA (propionyl-CoA carboxylase subunit alpha)
- MBNL2 (muscleblind like splicing regulator 2)
- ZNF292 (zinc finger protein 292)
- NCKAP1 (NCK associated protein 1)
- KDM6A (lysine demethylase 6A)
- EIF4B (eukaryotic translation initiation factor 4B)
- DERA (deoxyribose-phosphate aldolase)
- PICALM (phosphatidylinositol binding clathrin assembly protein)
- NUP58 (nucleoporin 58)
- CDC73 (cell division cycle 73)
- CNOT1 (CCR4-NOT transcription complex subunit 1)
- SEC31A (SEC31 homolog A, COPII component)
- YTHDC1 (YTH N6-methyladenosine RNA binding protein C1)
- SEC24D (SEC24 homolog D, COPII component)
- TMEM39A (transmembrane protein 39A)
- PTEN (phosphatase and tensin homolog)
- MAT2A (methionine adenosyltransferase 2A)
- AFDN (afadin, adherens junction formation factor)
- CUL3 (cullin 3)
- RCOR3 (REST corepressor 3)
- SCAF8 (SR-related CTD associated factor 8)
- CDC42BPA (CDC42 binding protein kinase alpha)
- TCEA1 (transcription elongation factor A1)
- SNX13 (sorting nexin 13)
- MMAB (metabolism of cobalamin associated B)
- TIPARP (TCDD inducible poly(ADP-ribose) polymerase)
- BTBD9 (BTB domain containing 9)
- SUCO (SUN domain containing ossification factor)
- RFX7 (regulatory factor X7)
- JAG1 (jagged canonical Notch ligand 1)
- GRB10 (growth factor receptor bound protein 10)
- CEMIP2 (cell migration inducing hyaluronidase 2)
- SLC7A11 (solute carrier family 7 member 11)
- TOM1L1 (target of myb1 like 1 membrane trafficking protein)
- ASCC3 (activating signal cointegrator 1 complex subunit 3)
- UBQLN1 (ubiquilin 1)
- GFPT1 (glutamine--fructose-6-phosphate transaminase 1)
- FUT3 (fucosyltransferase 3 (Lewis blood group))
- PTBP2 (polypyrimidine tract binding protein 2)
- TFRC (transferrin receptor)
- SPRED1 (sprouty related EVH1 domain containing 1)
- PCDHB16 (protocadherin beta 16)
- NAMPT (nicotinamide phosphoribosyltransferase)
- COG5 (component of oligomeric golgi complex 5)
- ZC3H11A (zinc finger CCCH-type containing 11A)
- NFXL1 (nuclear transcription factor, X-box binding like 1)
- RAPGEF6 (Rap guanine nucleotide exchange factor 6)
- TXNRD1 (thioredoxin reductase 1)
- RSRC2 (arginine and serine rich coiled-coil 2)
- DDB2 (damage specific DNA binding protein 2)
- RELCH (RAB11 binding and LisH domain, coiled-coil and HEAT repeat containing)
- COG6 (component of oligomeric golgi complex 6)
- GLCE (glucuronic acid epimerase)
- NBAS (NBAS subunit of NRZ tethering complex)
- TET2 (tet methylcytosine dioxygenase 2)
- EDEM1 (ER degradation enhancing alpha-mannosidase like protein 1)
- CNOT4 (CCR4-NOT transcription complex subunit 4)
- FCHO2 (FCH and mu domain containing endocytic adaptor 2)
- MED13L (mediator complex subunit 13L)
- SOS2 (SOS Ras/Rho guanine nucleotide exchange factor 2)
- SKIC3 (SKI3 subunit of superkiller complex)
- HELZ (helicase with zinc finger)
- GPCPD1 (glycerophosphocholine phosphodiesterase 1)
- ANO6 (anoctamin 6)
- LMAN1 (lectin, mannose binding 1)
- ETNK1 (ethanolamine kinase 1)
- PDK3 (pyruvate dehydrogenase kinase 3)
- RAB18 (RAB18, member RAS oncogene family)
- USP24 (ubiquitin specific peptidase 24)
- PCNX1 (pecanex 1)
- PTCH1 (patched 1)
- USP25 (ubiquitin specific peptidase 25)
- PTPN4 (protein tyrosine phosphatase non-receptor type 4)
- UGT1A6 (UDP glucuronosyltransferase family 1 member A6)
- WDR41 (WD repeat domain 41)
- PGM3 (phosphoglucomutase 3)
- NEBL (nebulette)
- YTHDF3 (YTH N6-methyladenosine RNA binding protein F3)
- BCLAF1 (BCL2 associated transcription factor 1)
- CLINT1 (clathrin interactor 1)
- NUS1 (NUS1 dehydrodolichyl diphosphate synthase subunit)
- CSNK1G3 (casein kinase 1 gamma 3)
- MIB1 (MIB E3 ubiquitin protein ligase 1)
- OGT (O-linked N-acetylglucosamine (GlcNAc) transferase)
- RALGAPA1 (Ral GTPase activating protein catalytic subunit alpha 1)

Decreased expression (100):
- GAPDH (glyceraldehyde-3-phosphate dehydrogenase)
- PTMA (prothymosin alpha)
- TMSB10 (thymosin beta 10)
- TPT1 (tumor protein, translationally-controlled 1)
- RPS6 (ribosomal protein S6)
- ATP1B1 (ATPase Na+/K+ transporting subunit beta 1)
- RPS8 (ribosomal protein S8)
- S100A6 (S100 calcium binding protein A6)
- MUC6 (mucin 6, oligomeric mucus/gel-forming (gene/pseudogene))
- RPS12 (ribosomal protein S12)
- NPSR1 (neuropeptide S receptor 1)
- RPL23 (ribosomal protein L23)
- RPL35A (ribosomal protein L35a)
- RPS19 (ribosomal protein S19)
- RPS27A (ribosomal protein S27a)
- HSP90B1 (heat shock protein 90 beta family member 1)
- RPLP1 (ribosomal protein lateral stalk subunit P1)
- FTL (ferritin light chain)
- SLC12A2 (solute carrier family 12 member 2)
- RPL12 (ribosomal protein L12)
- PKM (pyruvate kinase M1/2)
- RPL9 (ribosomal protein L9)
- RPLP2 (ribosomal protein lateral stalk subunit P2)
- RPS3 (ribosomal protein S3)
- ACTG1 (actin gamma 1)
- KRT8 (keratin 8)
- RPL34 (ribosomal protein L34)
- KRT18 (keratin 18)
- ITGA6 (integrin subunit alpha 6)
- EEF2 (eukaryotic translation elongation factor 2)
- RPL37A (ribosomal protein L37a)
- ENO1 (enolase 1)
- UBC (ubiquitin C)
- CD55 (CD55 molecule (Cromer blood group))
- RPL19 (ribosomal protein L19)
- RPL36 (ribosomal protein L36)
- RPL26 (ribosomal protein L26)
- MT2A (metallothionein 2A)
- NALF1 (NALCN channel auxiliary factor 1)
- RPS23 (ribosomal protein S23)
- TPM4 (tropomyosin 4)
- RPL8 (ribosomal protein L8)
- ACTN4 (actinin alpha 4)
- RPL31 (ribosomal protein L31)
- LOC102724023 (glutamine amidotransferase class 1 domain containing 3B)
- AREG (amphiregulin)
- PABPC1 (poly(A) binding protein cytoplasmic 1)
- S100A10 (S100 calcium binding protein A10)
- RPS25 (ribosomal protein S25)
- AHNAK (AHNAK nucleoprotein)
- RPS24 (ribosomal protein S24)
- HSPA5 (heat shock protein family A (Hsp70) member 5)
- RPL11 (ribosomal protein L11)
- HSP90AB1 (heat shock protein 90 alpha family class B member 1)
- RPL5 (ribosomal protein L5)
- RPL7A (ribosomal protein L7a)
- HSP90AA1 (heat shock protein 90 alpha family class A member 1)
- ANXA2 (annexin A2)
- RPLP0 (ribosomal protein lateral stalk subunit P0)
- RPL18 (ribosomal protein L18)
- ONECUT3 (one cut homeobox 3)
- S100A9 (S100 calcium binding protein A9)
- LDHA (lactate dehydrogenase A)
- ALCAM (activated leukocyte cell adhesion molecule)
- RPS29 (ribosomal protein S29)
- MYO1E (myosin IE)
- EPCAM (epithelial cell adhesion molecule)
- RPS11 (ribosomal protein S11)
- PGK1 (phosphoglycerate kinase 1)
- RPS14 (ribosomal protein S14)
- RPL32 (ribosomal protein L32)
- RPS13 (ribosomal protein S13)
- MUC5AC (mucin 5AC, oligomeric mucus/gel-forming)
- ASPH (aspartate beta-hydroxylase)
- RPS27 (ribosomal protein S27)
- POTEF (POTE ankyrin domain family member F)
- HMGA1 (high mobility group AT-hook 1)
- TPI1 (triosephosphate isomerase 1)
- S100P (S100 calcium binding protein P)
- RPS17 (ribosomal protein S17)
- EIF1 (eukaryotic translation initiation factor 1)
- RPS21 (ribosomal protein S21)
- GREB1L (GREB1 like retinoic acid receptor coactivator)
- NDRG1 (N-myc downstream regulated 1)
- RACK1 (receptor for activated C kinase 1)
- RPL28 (ribosomal protein L28)
- RPS5 (ribosomal protein S5)
- CEACAM5 (CEA cell adhesion molecule 5)
- RPL7 (ribosomal protein L7)
- KRT19 (keratin 19)
- LMNA (lamin A/C)
- RPL37 (ribosomal protein L37)
- TFF3 (trefoil factor 3)
- CALM1 (calmodulin 1)
- EZR (ezrin)
- PITPNC1 (phosphatidylinositol transfer protein cytoplasmic 1)
- CALR (calreticulin)
- FLNB (filamin B)
- IER3 (immediate early response 3)
- RPL15 (ribosomal protein L15)
